Organism: Homo sapiens
Source: Harmonizome dataset CMAP Signatures of Differentially Expressed Genes for Small Molecules
Set type: small molecule perturbation
Association: gene-small molecule associations by differential expression of gene following small molecule perturbation
Measurement: gene expression by microarray

Increased expression (98):
- PPP1R15A (protein phosphatase 1 regulatory subunit 15A)
- AKR1C1 (aldo-keto reductase family 1 member C1)
- ZNF165 (zinc finger protein 165)
- INHBE (inhibin subunit beta E)
- C1orf54 (chromosome 1 open reading frame 54)
- HSPA6 (heat shock protein family A (Hsp70) member 6)
- SLC7A11 (solute carrier family 7 member 11)
- SIAH1 (siah E3 ubiquitin protein ligase 1)
- MT1X (metallothionein 1X)
- TRIB3 (tribbles pseudokinase 3)
- KLF2 (KLF transcription factor 2)
- AMIGO2 (adhesion molecule with Ig like domain 2)
- OSGIN1 (oxidative stress induced growth inhibitor 1)
- ZNF227 (zinc finger protein 227)
- CRELD1 (CRELD disulfide isomerase 1)
- DUSP1 (dual specificity phosphatase 1)
- ENTREP1 (endosomal transmembrane epsin interactor 1)
- MT2A (metallothionein 2A)
- VEGFA (vascular endothelial growth factor A)
- KLF4 (KLF transcription factor 4)
- CEBPG (CCAAT enhancer binding protein gamma)
- CACYBP (calcyclin binding protein)
- ETS2 (ETS proto-oncogene 2, transcription factor)
- FUT1 (fucosyltransferase 1 (H blood group))
- CBX4 (chromobox 4)
- HBEGF (heparin binding EGF like growth factor)
- KLF9 (KLF transcription factor 9)
- PSPH (phosphoserine phosphatase)
- PMAIP1 (phorbol-12-myristate-13-acetate-induced protein 1)
- ARHGEF2 (Rho/Rac guanine nucleotide exchange factor 2)
- MT1F (metallothionein 1F)
- RNF41 (ring finger protein 41)
- NR3C1 (nuclear receptor subfamily 3 group C member 1)
- AKR1C3 (aldo-keto reductase family 1 member C3)
- ZNF350 (zinc finger protein 350)
- FADS3 (fatty acid desaturase 3)
- CD55 (CD55 molecule (Cromer blood group))
- INPP5B (inositol polyphosphate-5-phosphatase B)
- H4C8 (H4 clustered histone 8)
- CLGN (calmegin)
- SLC1A4 (solute carrier family 1 member 4)
- MAPK8 (mitogen-activated protein kinase 8)
- ZNF442 (zinc finger protein 442)
- NEAT1 (nuclear paraspeckle assembly transcript 1)
- GADD45A (growth arrest and DNA damage inducible alpha)
- MAP1B (microtubule associated protein 1B)
- DUSP10 (dual specificity phosphatase 10)
- AP5Z1 (adaptor related protein complex 5 subunit zeta 1)
- CHAC1 (ChaC glutathione specific gamma-glutamylcyclotransferase 1)
- DDIT4 (DNA damage inducible transcript 4)
- CEBPB (CCAAT enhancer binding protein beta)
- SH2B3 (SH2B adaptor protein 3)
- CUL4A (cullin 4A)
- AMOTL2 (angiomotin like 2)
- HMOX1 (heme oxygenase 1)
- AKR1C2 (aldo-keto reductase family 1 member C2)
- IPO8 (importin 8)
- ANXA1 (annexin A1)
- DDIT3 (DNA damage inducible transcript 3)
- GAS7 (growth arrest specific 7)
- JUN (Jun proto-oncogene, AP-1 transcription factor subunit)
- DNAJB4 (DnaJ heat shock protein family (Hsp40) member B4)
- ABCB6 (ATP binding cassette subfamily B member 6 (LAN blood group))
- ASNS (asparagine synthetase (glutamine-hydrolyzing))
- ST7 (suppression of tumorigenicity 7)
- ATF3 (activating transcription factor 3)
- HSPA1L (heat shock protein family A (Hsp70) member 1 like)
- SLC30A1 (solute carrier family 30 member 1)
- VLDLR (very low density lipoprotein receptor)
- DTNA (dystrobrevin alpha)
- TES (testin LIM domain protein)
- MT1H (metallothionein 1H)
- RASAL2 (RAS protein activator like 2)
- NUPR1 (nuclear protein 1, transcriptional regulator)
- KCTD20 (potassium channel tetramerization domain containing 20)
- ZNF34 (zinc finger protein 34)
- IRF6 (interferon regulatory factor 6)
- ID3 (inhibitor of DNA binding 3)
- KLF6 (KLF transcription factor 6)
- NFIL3 (nuclear factor, interleukin 3 regulated)
- ABHD4 (abhydrolase domain containing 4, N-acyl phospholipase B)
- PKD1 (polycystin 1, transient receptor potential channel interacting)
- ZNF747 (zinc finger protein 747)
- TSC22D3 (TSC22 domain family member 3)
- HSPA1A (heat shock protein family A (Hsp70) member 1A)
- LMO4 (LIM domain only 4)
- EML2 (EMAP like 2)
- GTPBP2 (GTP binding protein 2)
- HSPH1 (heat shock protein family H (Hsp110) member 1)
- PPM1E (protein phosphatase, Mg2+/Mn2+ dependent 1E)
- GRB10 (growth factor receptor bound protein 10)
- AREG (amphiregulin)
- BANP (BTG3 associated nuclear protein)
- ZSCAN12 (zinc finger and SCAN domain containing 12)
- LLGL1 (LLGL scribble cell polarity complex component 1)
- MAFG (MAF bZIP transcription factor G)
- KLHL24 (kelch like family member 24)
- GIT2 (GIT ArfGAP 2)

Decreased expression (97):
ABHD14A, ACTR3B, ADGRA3, AGPAT3, ALDH1B1, ARHGEF26, ASB13, ATAD3A, BAHCC1, BCL9, BRIX1, BTBD2, CBFA2T3, CCDC88C, CCNE2, CHST12, CNKSR1, CYP26A1, DFFB, EGR3, EHHADH, FAM30A, FASTKD5, FOXC1, FSD1,
GEMIN4, GLCE, HLA-J, HOXC13, IFT140, IRF7, ITPKB, KCNN4, KRT15, LOC202181, LRRC61, LRRC8E, MAGEH1, MAPKBP1, MATK, MEIS1, MMACHC, MTERF1, MTSS2, NALF2, NMU, NR2F2, OPN3, P2RY2, PANK4,
PER3, PEX11A, PGP, PIGH, PLEKHG6, PLIN3, PMCH, POLD2, POTEKP, PPP1R3C, PRMT7, PRR15L, PRRG1, PTPRE, PTTG3P, RAD54L2, RPRM, SCML2, SGK1, SLC26A6, SLC9A2, SMAD7, SNHG3, SP1, SREK1IP1,
STARD13, STARD5, SUV39H2, TARP, TFAP4, TH, TMEM243, TNFSF13, TOE1, TRIM5, TTLL1, TUBA3C, TUBA3D, USB1, XAB2, ZBED8, ZBTB3, ZNF107, ZNF428, ZNF611, ZNF813, ZW10

Gene list: 5224221-839
